Organism: Homo sapiens
Source: Enrichr library LINCS L1000 Chem Pert
Set type: genes differentially expressed after treatment with a drug or compound
Resource: https://clue.io/

Up-regulated or higher (106):
AAMDC, ACKR3, ADAMTS1, ADH1B, ANGPTL2, ANPEP, AQP1, ASAP2, ASS1, ATF3, BHLHE40, BLNK, CAPG, CBS, CCL20, CD74, CES1, CHI3L1, CKB, CLU, COL11A1, COL5A2, COL6A1, CPB1, CPE,
CPVL, DEFB1, DSE, EFHC2, EGR1, ELN, EML1, FBLN1, FEZ1, FGFR2, FGFR3, FOXF1, GAGE3, GAS6, GATM, GC, GPM6A, GPNMB, GPR183, GPX3, GRB14, GRIA2, GSTM3, H1-2, HLA-DQA1,
IDH2, IFITM1, IFITM3, ISYNA1, KCNMA1, KNG1, LAMP1, LOX, LRRC17, MDFIC, MEIS1, MN1, MSLN, NGRN, NR4A2, NR4A3, NYNRIN, ORM1, PAK1, PCK1, PCOLCE2, PDE4DIP, PDGFC, PLAU, PLVAP,
PPP1R3C, PRAME, PRSS21, PTGS1, RGS5, SCD, SERPINA6, SERPINE1, SERPINF1, SERPINI1, SLC38A1, SMYD3, SNHG32, SORT1, ST18, STC1, STC2, SUSD4, THBS2, TIMP3, TKTL1, TMT1A, TTC39A, TUSC3, TXNIP,
VEGFA, VNN1, VWA5A, WIF1, XIST, ZSCAN18

Down-regulated or lower (80):
AKAP12, AKR1B10, AMD1, ANXA3, ATP1B1, AURKA, CALML5, CASP7, CDC25B, CEACAM1, CEACAM5, CEACAM6, CFLAR, CRK, CSE1L, CSGALNACT1, CXCL14, DCLK1, DDIT4, DKK1, FASTKD5, GLOD4, H2AX, HMGB1, HMGB3,
HMGCS1, HPGD, HSPA1A, HSPA8, HSPH1, ID2, IDI1, IGF1R, IGFBP6, JCHAIN, KRT7, LIMCH1, LSM5, LTF, LXN, LY6D, MARCKS, MLPH, MRPS12, MRPS2, MTUS1, MYBPC1, NFATC3, NFIB, NOP56,
NUP98, PAN2, PCNA, PCTP, PIP4K2B, PLEKHJ1, PMM2, POLE2, RAE1, RGS4, RPIA, S100P, SPTBN1, SRSF3, STX16, SUV39H1, SYNCRIP, TARP, TCIM, TCN1, TESC, TIMM9, TLE1, TMX4, TNFSF10,
TSPYL5, USP22, VCAN, WSB1, ZDHHC6

Gene list: LJP008 A549 24H-CGP-60474-0.37
